# CARBACHOL

Organism: Homo sapiens
Source: PTMsigDB
Category: sites that change under a treatment, curated by PhosphoSitePlus

Proteins with sites that go up (3):
- AKT1 (AKT serine/threonine kinase 1): S473 up; PMID 12781924, 11409731, 22173970
- MAPK1 (mitogen-activated protein kinase 1): T185 up; Y187 up; PMID 16185843, 17240116
- MAPK3 (mitogen-activated protein kinase 3): T202 up; Y204 up; PMID 16185843, 17240116
